# LJP006 HME1 3H-MK-2206-3.33

Organism: Homo sapiens
Source: Enrichr library LINCS L1000 Chem Pert
Set type: genes differentially expressed after treatment with a drug or compound
Resource: https://clue.io/

Up-regulated or higher (49):
- PSIP1 (PC4 and SRSF1 interacting protein 1)
- CDKN1B (cyclin dependent kinase inhibitor 1B)
- CBR3 (carbonyl reductase 3)
- MAOB (monoamine oxidase B)
- GPRC5B (G protein-coupled receptor class C group 5 member B)
- RPS4Y1 (ribosomal protein S4 Y-linked 1)
- H1-10 (H1.10 linker histone)
- FBXO11 (F-box protein 11)
- MAP3K5 (mitogen-activated protein kinase kinase kinase 5)
- SCNN1A (sodium channel epithelial 1 subunit alpha)
- ACOT9 (acyl-CoA thioesterase 9)
- CITED2 (Cbp/p300 interacting transactivator with ED-rich tail 2)
- CD55 (CD55 molecule (Cromer blood group))
- SMCO4 (single-pass membrane protein with coiled-coil domains 4)
- LDB2 (LIM domain binding 2)
- F2RL1 (F2R like trypsin receptor 1)
- DHRS2 (dehydrogenase/reductase 2)
- P3H2 (prolyl 3-hydroxylase 2)
- EPCAM (epithelial cell adhesion molecule)
- PDZK1 (PDZ domain containing 1)
- HSD17B11 (hydroxysteroid 17-beta dehydrogenase 11)
- PECAM1 (platelet and endothelial cell adhesion molecule 1)
- COBL (cordon-bleu WH2 repeat protein)
- EGFR (epidermal growth factor receptor)
- IL6ST (interleukin 6 cytokine family signal transducer)
- KIAA0753 (KIAA0753)
- NANOG (Nanog homeobox)
- RGCC (regulator of cell cycle)
- SLC27A2 (solute carrier family 27 member 2)
- DLK1 (delta like non-canonical Notch ligand 1)
- NR4A2 (nuclear receptor subfamily 4 group A member 2)
- IGF1R (insulin like growth factor 1 receptor)
- RAPGEF5 (Rap guanine nucleotide exchange factor 5)
- CCNG2 (cyclin G2)
- FXYD2 (FXYD domain containing ion transport regulator 2)
- EIF5A (eukaryotic translation initiation factor 5A)
- MTUS1 (microtubule associated scaffold protein 1)
- HEY1 (hes related family bHLH transcription factor with YRPW motif 1)
- ITM2A (integral membrane protein 2A)
- AKAP13 (A-kinase anchoring protein 13)
- ANO1 (anoctamin 1)
- VNN1 (vanin 1)
- RBP1 (retinol binding protein 1)
- OPN3 (opsin 3)
- MAN1A1 (mannosidase alpha class 1A member 1)
- PPP1R13B (protein phosphatase 1 regulatory subunit 13B)
- RBKS (ribokinase)
- STOM (stomatin)
- SAT1 (spermidine/spermine N1-acetyltransferase 1)

Down-regulated or lower (39):
- SPP1 (secreted phosphoprotein 1)
- TIMP3 (TIMP metallopeptidase inhibitor 3)
- EIF5A (eukaryotic translation initiation factor 5A)
- SRC (SRC proto-oncogene, non-receptor tyrosine kinase)
- UCHL1 (ubiquitin C-terminal hydrolase L1)
- CADM1 (cell adhesion molecule 1)
- PSENEN (presenilin enhancer, gamma-secretase subunit)
- MAL (mal, T cell differentiation protein (MAL blood group))
- CYTL1 (cytokine like 1)
- SNAP25 (synaptosome associated protein 25)
- EPB41L3 (erythrocyte membrane protein band 4.1 like 3)
- SLC26A2 (solute carrier family 26 member 2)
- GGH (gamma-glutamyl hydrolase)
- CCND1 (cyclin D1)
- RRS1 (regulator of ribosome synthesis 1)
- CCT2 (chaperonin containing TCP1 subunit 2)
- CNN3 (calponin 3)
- TCEAL9 (transcription elongation factor A like 9)
- NRN1 (neuritin 1)
- TXNDC9 (thioredoxin domain containing 9)
- LOC388796
- ZIC1 (Zic family zinc finger 1)
- S100B (S100 calcium binding protein B)
- KHDRBS3 (KH RNA binding domain containing, signal transduction associated 3)
- ROBO1 (roundabout guidance receptor 1)
- MS4A1 (membrane spanning 4-domains A1)
- COL3A1 (collagen type III alpha 1 chain)
- STK26 (serine/threonine kinase 26)
- XIST (X inactive specific transcript)
- CD24 (CD24 molecule)
- HSPA8 (heat shock protein family A (Hsp70) member 8)
- CD59 (CD59 molecule (CD59 blood group))
- SDC1 (syndecan 1)
- SYNCRIP (synaptotagmin binding cytoplasmic RNA interacting protein)
- HNMT (histamine N-methyltransferase)
- GNAS (GNAS complex locus)
- AHNAK2 (AHNAK nucleoprotein 2)
- POPDC3 (popeye domain cAMP effector 3)
- EPHA3 (EPH receptor A3)
